Gene list: FGFR2 knockdown 96h MCF7
Species: Homo sapiens
Database: Enrichr library L1000 Kinase and GPCR Perturbations
Set type: genes differentially expressed after knockdown, knockout, mutation or overexpression of the named gene
Resource: https://clue.io/

Up-regulated or higher (300):
A4GNT, AATF, ABRAXAS2, ADCY10, ADGB, ADGRB3, ADRA1A, ADRA1B, AFF4, AGBL3, ALMS1, AMZ2, ANKRD36BP2, ANKS1B, AP4E1, APCS, APOOL, APPL1, ASB4, ASCL2, ATP2B3, ATP6V1C1, ATP8B3, AVPR1A, BAIAP2,
BAIAP3, BCO1, BPESC1, BRAP, BTBD18, BTG4, BZW2, C10orf88, C5AR2, CACNA1F, CALM2, CAPN11, CATR1, CCDC144A, CCDC93, CDH20, CDH9, CDYL, CFAP43, CHPF2, CHRNB3, CHRNB4, CNKSR2, CNNM2, CNOT4,
CRHR2, CRTAM, CRTC1, CTAGE1, CYP19A1, DAGLA, DDX4, DELEC1, DENND2A, DLGAP1, DNAJC28, DOT1L, DRD3, ECSIT, EDA, EFNA2, ENY2, EOLA1, EPO, ERICH1, F2RL2, FAM135A, FAM13C, FBXO4, FETUB,
FGF21, FKRP, FOXD2, FOXD3, FRMPD1, GARNL3, GARRE1, GCM2, GH2, GNRHR, GPT, GTPBP10, GUCY1B2, H2AC15, H2BC17, H3-4, H4C6, HCFC1, HCN4, HES2, HEXA-AS1, HOXA3, HOXA6, HSD3B2, IFNA2,
IFT74, IL19, IMPG1, INSL6, ITSN2, KANSL3, KAZN, KCNK13, KCNV2, KIAA0087, KIAA0408, KIAA0586, KIF5A, KISS1, KLHL26, KLHL35, KLRA1P, KMT2D, KRTAP4-7, LAMC3, LAMP2, LAP3, LATS1, LCOR, LINC00588,
LOC100130354, LOC100287483, LOC100505870, LOC100505960, LOC1720, LOC646934, LPCAT3, MAGOH2P, MAPK4, MAPK8IP1, MED31, MEF2D, MGC13053, MGC4859, MLNR, MORC1, MSH4, MTMR10, MYF5, NAG18, NEDD8, NEUROG3, NGDN, NOL7, NOP14-AS1,
NOS3, NPVF, NR2C2, NR2E3, NR5A1, NRIP2, OCM2, OGA, OGFOD2, OMP, OPA3, OR10C1, OR10H2, OR10J1, OR2F2, OR2J2, OR2J3, OR2W1, OR3A1, OR7A10, OR7C1, OSBPL7, OSGIN2, PABPC1, PAPOLB,
PCDH11X, PCDHGA11, PCDHGB6, PCDHGC3, PDCD1LG2, PDE10A, PDZD7, PER2, PEX16, PITPNB, PKM, PLA2R1, PLCH2, POU1F1, PPIAL4A, PRKG1, PRPS1L1, PRX, PSORS1C1, PTH, PTH2R, PTPRJ, PURG, RAB40A, RAB9BP1,
RAD21L1, RAD52, RAN, RARB, RBM34, RBM42, RBMXL2, RCVRN, RFPL1, RFX1, RFX3, RGS12, RGS6, RNF32, RNFT1, RORB, RPL13, RPL13A, RPL24, RPL3, RPL34, RPL7, SASH1, SCAND2P, SEMA7A,
SIRT4, SLC25A28, SLC25A6, SLC2A11, SLC35A2, SLC4A10, SLC4A5, SLC66A3, SLC6A5, SLC9A3, SLIT3, SMCHD1, SNAPC3, SNAPC5, SNX3, SP3P, SPAM1, SPATA1, SPATA31F2P, SRD5A3, STAM2, SUGP1, TAAR5, TACR1, TAF1A,
TAF1C, TAS2R1, TAS2R16, TAS2R9, TEF, TEX12, TEX15, THAP9, TIGD6, TIMM8A, TLL1, TMOD2, TNFSF15, TNP2, TRMT44, TRPC3, TRPC5, TRPM1, TSGA10, UCP1, ULK4, URB1, USP5, USP53, VDAC1,
VHL, VPS50, WNT6, XYLB, ZBTB33, ZCCHC4, ZFP2, ZKSCAN8, ZMAT5, ZNF10, ZNF292, ZNF355P, ZNF391, ZNF44, ZNF440, ZNF460, ZNF471, ZNF549, ZNF550, ZNF749, ZNF780B, ZNF79, ZNF81, ZNF839, ZXDB

Down-regulated or lower (300):
IL17A, MCM2, AIRE, GOLGA2P5, CNGB3, NPHS1, LINC01963, KANK1, MAGEB4, PRR34, TFAP4, USH2A, KRTAP1-3, TADA3, NIPAL3, MOG, SH3BP1, TAPT1, PRORP, PRKACG, IL4, CEACAM3, CCDC57, HLA-DOA, KRT18,
ECE2, ANP32CP, IMPG2, WDTC1, HAP1, CDK13, RHO, ADGRE3, PTAFR, AGRN, ARMCX6, NCR1, OR7C2, PYCR1, GP6, AGRP, STAG3, CTRC, TCF7, PRRG2, VEZT, KIR2DS3, LAMA1, OR12D2, HAPLN2,
RPL5, HEYL, CACNG5, GUCA1B, LOC145678, KIR3DX1, TATDN2, ASB7, CIITA, SLC9A7, PVT1, RPAP2, MTMR7, ELF2, PRSS1, ELAC1, DCAF15, ZNF154, VPS4A, RAD23B, RPS6KC1, GRM8, CENPE, PCYT1B, SERPINA4,
CNOT9, TBL1Y, MMP24, POU4F2, FLJ11710, CELF3, OPRM1, KIR2DS5, TFDP3, CEMP1, IRS4, TBC1D10B, TIMELESS, GABRR1, SKAP1, KNL1, MTFR1, CYP7A1, IL23A, TMED10, ACSM5, OTULINL, ADH5, C2CD5, DIAPH1,
CSNK1G1, ZNF257, CRX, BMP2K, TAOK3, SRRM1, KRT8, MTMR8, PIWIL1, SNX29, NCKAP1, NUDT7, SPTB, RAB5B, YY2, KCNC2, MBD3, AKAP11, TLE6, CDKL2, FGF3, HNF4A, SLC16A3, ROS1, NOS1,
RDH8, THAP3, NECTIN1, CDX4, NSD2, POLH, ZNF3, PHC3, SBF1, ODF1, CST8, KLF12, PCDHB1, GRIP2, IBTK, IGKV1D-8, MIR600HG, SLC12A4, GRIA4, CBLN1, GFRA4, MYT1, DUSP7, EIF3A, H2AX,
IGHG1, OR2B2, GVINP1, NSL1, RGR, SCTR, RPL10A, WFDC8, DAB1, PRDM11, C22orf46P, COG4, PDE11A, CTNNA3, KRT76, TMC7, TCP10L3, LOC730227, NYX, DPF1, RECQL5, KIF18B, PDK3, PSKH1, AOC4P,
LOC100288594, SLC13A3, OR2H2, ALKBH4, MAP6D1, NKX6-1, TEX28, RAD51, MAST2, PAIP1, NUDCD3, STAU2, HOXC11, MAD2L1BP, KLK14, BAZ2A, GJA8, CLUHP3, CLCN1, C13ORF41, EFNA3, TOR1A, OCLM, LINC02249, H1-10,
SLC7A10, GPD2, TNFSF11, CASR, SLC16A10, S100A5, LDB3, HGC6.3, SPR, DPYSL4, TTTY14, IL3, ATAD5, AKIRIN2-AS1, HRH3, RPS3A, DCAF7, INTS13, MBOAT7, PHTF2, FAM66D, RPA1, MYO19, LPAR2, SLC26A1,
LOC100130741, GRHPR, SLC38A3, TRAPPC12, VDR, HCG9, CHRNA3, CFAP74, FLJ22184, SCYL2, SSX7, SMAD4, HYDIN, TUBGCP3, CREG1, OR1F2P, PFKFB2, LHCGR, ECEL1, SLC5A7, GLP1R, WDR4, DEGS1, DDR1-DT, TRPV5,
GOLGA6A, USP49, ASH1L, CLTCL1, LENEP, RPL22, RIPPLY3, ADGRF1, ETV3, OR12D3, PPIA, OR2F1, IL21, OBP2A, DNPEP, JAK3, GHRH, HTR1A, ARR3, CCNI, NPDC1, LRRC42, ADAM22, RPL29, KCNAB3,
LOC440792, POLR2J4, RANBP3, TREML2, E2F1, TRAIP, TEX13A, BRD7P3, TAS2R14, TBX6, IL9R, NEDD4, DRD2, NT5C, ASIC1, ZMYM2, ADAM20, NAB1, IFT46, FOXE3, CYP2U1, EML3, ALX3, SMO, TBC1D29P
